GSE242333 0 V 1 SORAFENIB HUMAN
Homo sapiens, Enrichr library RummaGEO DrugPerturbations 2025

Study: GSE242333
Set type: genes differentially expressed after treatment with a drug or compound
Resource: https://rummageo.com/

Up-regulated or higher (1387):
RUNX2, DUSP12, PSMB1, EIF2S1, LDLRAD4, DAB2, TUBA1B, RCN1, HLA-B, GOPC, MT1F, PLEC, ARL6IP5, MRPS16, P4HA2, TCP11L1, RAB23, TMEM59, MTMR9, MAT2A, FOLR2, ORC5, INSIG2, FBH1, SERINC1,
IRF9, NIN, RPE, LRRC57, TOR1A, LYSMD2, PSMA2, SPARC, RPS27, ARMC10, TMEM245, PXMP2, MED6, SERPINE1, MFAP3L, KLHL28, COL14A1, CFH, SLC35E1, TSPAN5, SND1, STK10, WDFY1, BUB1, EZR,
KRT4, NDUFB11, ABHD5, SLC35A2, FEM1B, FBXL7, BCAT1, LYST, BBX, PDE1C, OSTM1, AMPH, PJA2, SLAMF7, PLCE1, CMAS, PSMC2, SLC25A3, TENM2, DNAJC9, ADD3, RPS13, F2RL1, FBXO32, MPC1,
LOXL1, MAP3K2, NBAS, LANCL2, SYT12, CNN3, TTL, ZNF134, TSEN34, SH3KBP1, DBNL, TSLIG3A, RAB5C, TMTC3, COPB2, PDE5A, WARS1, LEFTY2, TNPO1, DOK7, ARMCX1, CAV2, ILDR2, TMOD2, SLC39A6,
WLS, PTPRR, ZNF136, ICE1, APPL1, ACTR1A, BBS10, PML, COXFA4L3, TXNDC5, ZDHHC17, ZNF622, GOLGA3, PDGFC, REXO2, INHBA, CDC50A, HMGN4, ILK, P2RX1, EDN1, OPTN, ACTBL2, IFIT5, MAP3K1,
NXPH2, CDH17, SEPTIN2, FKBP14, VAPA, RALA, B4GALT1, BNIP3L, NEXN, ATP6V1D, RAP1B, ERCC3, CHMP1B, S100A11, HS3ST3A1, MYBL1, NDFIP1, BOD1L1, WDFY3, HNRNPAB, C5orf15, CADM1, FYN, RRP36, PRTFDC1,
HCFC2, FHIP2A, ATP5PO, PRPS1L1, TMPRSS4, LRRC49, SPTB, GALNT18, PIGW, SPEF1, PAPPA, RORA, PHB1, ADM, ABL1, ST3GAL5, SLC25A16, MAP3K7CL, NAV1, RHEB, NRXN3, LEPROT, IKBIP, SLC22A5, GPC1,
PNO1, PSMD10, ACKR3, PRELID3B, PACRGL, ADAM19, ITGB1, RAB32, RECQL, HOXD10, CD164, PIK3R1, TXNDC17, DEK, RARB, SLC26A2, MTMR6, NR1D2, MTHFD2, CPA4, C3AR1, NIBAN2, PTBP3, PPIC, EPSTI1,
SNRPC, FHIP1A, RRAS2, IQCJ-SCHIP1, TRPC4AP, ABHD4, PDXK, DIPK1A, PNPLA8, JPH2, ZFHX4, ANKRD13C, UBR5, KHDRBS3, NCBP1, ENDOD1, GFM2, ZNHIT1, CCT5, ATP6AP2, RC3H2, NPEPPS, CACNB4, KLHL42, UXT,
F13A1, ETS2, RAPGEF6, GADD45B, POLR2J, TXNDC9, FAM114A1, PLAT, SLU7, SLC1A1, ARPC4-TTLL3, RNF19A, TOX, PPM1K, SNX3, PFDN1, TOMM7, DCUN1D4, PDCD6, DNAJC15, RIMKLA, SLC38A1, DDX1, MN1, NEDD9,
TEAD1, RBFOX2, KCTD11, MT1E, LIF, DEPDC1, IRAG1, TP53I11, KAT2B, SIRT1, IFRD1, NCS1, SYNE1, RAB18, FRYL, BLCAP, ZC3H12C, SNX6, GPC4, SEC14L2, STAM2, MCMBP, STC2, TASOR2, AK4,
SATB1, ARCN1, PFDN5, CACHD1, ITSN1, TMBIM6, FOXS1, ATP6V1C1, GRPEL2, MTCH1, COMMD9, NKAIN4, S100A6, IMP4, COL1A2, ATP2C1, DNAL1, LNPEP, OLR1, TAGLN, VTA1, TRIM38, SQOR, FNIP1, TUBB6,
SLC16A12, MAP3K20, NCAPG, DNM1L, FJX1, SLC8A1, EIF3E, ESYT2, ANXA6, TBL1XR1, IDS, NEDD4, SUCLG1, STX5, APOL3, SET, LPCAT2, OGFRL1, EIF3M, INPP5K, NAPSA, MICAL2, IFT22, LIMS2, DAAM2,
ERBIN, AXL, SNTA1, RASSF4, GOLT1B, MTCL3, CEP85L, RBMS3, HSPA13, ZNF185, CCDC82, MAPK1, MYBPH, SRSF5, VSTM2L, ATP2B4, GTPBP8, GNB4, CYTH3, VDR, NR1H2, SCYL2, MARCHF4, NRG1, EXT2,
HMMR, YIPF5, TRIM6-TRIM34, RB1CC1, HMG20B, OGA, MPP7, DYNC1LI2, HSPH1, KBTBD8, PFN2, ALCAM, METRNL, ADISSP, ADAMTS15, CDC23, CSRP3, SLC25A32, CDKN2B, BRIP1, EDIL3, MIMS1, EYA4, SOCS2, ITGA11,
WWTR1, AFAP1, PRNP, PPP1R3G, VANGL1, KIAA2013, GABARAPL2, XPNPEP3, GDF6, SMIM29, RAB9A, SEPTIN7, ACTR3, FOSL2, RPS12, ZNF436, YKT6, LTBP1, CPED1, ATP5PB, CDC42EP3, ADORA2B, ACVR1, SDSL, ASS1,
MMGT1, PFKM, SLC46A3, POLR2G, ANKMY2, KDM3A, LDHA, PCID2, DSE, JPH1, CCT8, NREP, COL4A3, DYNLL1, C8orf33, SS18, ARF4, NHP2, YWHAB, ARTN, TRAPPC10, MMP3, YBX3, TMEM64, REEP5,
LOXL2, RAB13, NPM1, DCUN1D5, FZD6, UHMK1, KLF10, MIGA1, PPP4R1, ZNF587, TSG101, TLCD4, PARD3, EXOC1, DDX56, PTPN13, RRM1, HTATIP2, RHOA, INTS13, COTL1, TWF1, BDNF, PNMA2, DKK3,
ARHGAP21, PAX6, CHAC1, UTRN, DNAJC1, COMMD7, F2R, MFN2, RAB2B, CD200, GASK1B, CYBRD1, RAB10, RTL9, NECAP2, VCL, FGF13, KLHDC8B, ARL10, SCAMP1, MYCBP2, SLC3A2, ZNHIT6, EIF4G2, THAP12,
AP3M1, ARF3, RPL30, HPS5, CHST11, RHOQ, DSTN, CTNNB1, SSH1, RNF150, CRIM1, VPS50, EFR3A, LTBP3, RIPK2, APBB2, CDK19, RNF216, TAF7, KRT80, TRIM23, MVP, CKAP2L, NIPSNAP3A, NF2,
SORL1, LRRFIP1, NCOR2, PLXDC2, UBE2J1, STXBP5, FAT3, TCF7L2, F3, TMX3, ZNFX1, CDYL, MBNL1, TAF2, B4GALT4, IL7R, ZNF608, RGS5, TIMP1, PRR11, PLS3, BNIP3, DAZAP2, SAMD9L, MRPL30,
MMP10, KDM5A, RAI14, ISG15, HIPK1, TANC2, SFXN3, APOL6, HSP90AB1, TMED2, SORT1, EIF2AK2, ALDH1L2, STYXL1, CUL5, PDLIM2, ANKRD28, LRRC32, PALS1, SLC4A4, TANGO6, ACOX3, ENC1, PGM1, NNMT,
C11orf58, TM7SF3, ATAD1, ARFGAP1, SLC18A3, WDR45B, DHX15, UBA52, EPS15, ARHGAP31, MEOX2, CRTAP, GUCY1A2, MSRB3, NXT2, HMOX2, LRP11, NEBL, FCF1, ZNF841, SCEL, PIGK, BCL2, LIPH, VPS72,
PHGDH, COX7A2L, FMN1, PSMB3, CNN1, COL15A1, SLC35F5, TUBA1C, UBE2E2, CCDC137, ANAPC1, SCAF11, ADGRF5, SARAF, PTGFRN, LUZP1, EFHC2, STX18, IQGAP1, PITX2, DOP1A, RPL27, GBP1, NARS1, TALDO1,
GLMN, GDI2, SUMF1, HGSNAT, ZNF148, OSBPL1A, STK38L, SPOP, RNASEH2A, RANBP9, CSRP1, DCAF16, GART, GLIPR2, CAPZA1, PLSCR4, CCT6A, RASSF2, PGR, ASNS, RINT1, RIN2, RAP1A, MOB1A, HCN1,
PTGER1, RSL24D1, ATP6V1F, RAB3GAP1, CTR9, MT1M, RSL1D1, MAPKAPK2, PRKACB, GFPT2, TUFT1, LAYN, DCBLD1, TCTA, ASPH, GNL3L, TRIM16, TRAM1, CAMSAP2, ARHGEF40, KCNN4, CCNDBP1, RNF11, SYNC, USP33,
RAB2A, NCK1, QPCT, DDR2, YWHAZ, SLC9A7, FBN1, PLEKHA2, MAGEA2B, CCDC80, NOD1, FAT4, SLC12A2, SVIL, EIF6, DACT1, MYO1E, TSPAN3, PYURF, MRPL35, NRK, COL1A1, MRPL37, BTN3A3, PEF1,
PEX2, ARMCX2, SESN3, TGFB2, DHX40, ITPRID2, ZNF512, RPL14, NOLC1, GALNT10, IGFBP5, TMEM267, PFN1, TNFRSF19, SHISA5, PALLD, RNF145, CNN2, MED10, YME1L1, COPA, ZNF132, ZNF365, GPR107, TEX261,
SACS, LIMA1, NUAK1, UNC50, CCDC93, SPTAN1, RBMS1, MYL6, MEAK7, ZNF41, ITPRIP, HSD3B1, FAM13B, CAVIN1, TRAPPC6B, ZFYVE1, CLTC, SRP9, ATP8B1, CYP1B1, RHOBTB1, TARS3, P4HA1, MKRN1, GNG12,
SERPINB2, NOTCH2, MBTPS2, ALKBH3, KAT6B, FGF5, NFIX, AGGF1, JARID2, ADO, PI4K2A, CDIPT, ATF6, MMP2, OAT, GLOD4, SARNP, MYADM, FRMD6, SDHB, UTP15, CSDE1, PDCD1LG2, DERL2, DUSP14,
TSPO, SNAI2, KIF20A, RAB5A, ZFR, FAT1, CDH2, KIF2A, PRR13, HAX1, UBE2G2, FBXW11, RNF217, CCDC6, PLK2, NDRG1, LIFR, RASGRP3, DNTTIP1, LRP12, SLC25A38, PAMR1, TEX2, SPEG, FSTL1,
FAABTP, CNIH3, CD59, CLIC4, IFFO2, EID1, C5orf46, PRSS23, CYP2U1, IKZF2, FOCAD, CYLD, CTTNBP2NL, TNKS2, SLC71A2, ATG3, MYL1, GINM1, RFTN1, CLCF1, CCZ1B, GABRQ, WIPI1, MB21D2, INIP,
RTN4, CD2AP, NKX3-1, SDC2, RPLP2, DPYSL3, DNAJB5, PRRC1, FERRY3, HSP90AA1, SAMTOR, PDHX, UACA, TSPAN2, MBNL2, NGLY1, FLRT3, TPM1, ELP4, RPS6KA4, XPO4, CD44, LAPTM4A, BOK, ARPC2,
ACTR10, RIN1, ZNF880, FLII, SLC7A7, EHD2, METAP2, LRIG3, TBCB, ATRNL1, RPS20, NPPB, THBS1, EAPP, ANKRD36C, KCNMA1, MTCL1, TMEM14C, ZNF420, WBP1L, SYTL2, GLIPR1, GALNT5, ACTR2, RIC8A,
TENM3, JMJD6, COX7B, DOCK9, ITGA4, COL12A1, TMEM158, FRS2, ATG13, SLC29A1, PARN, FAM13C, DDAH1, ZPR1, RIMOC1, HIVEP3, TSC22D3, AASDHPPT, MYLK, TSPAN17, NAA35, MAFK, CDKN2A, CIAO1, MYL9,
BOD1, PTEN, FNDC1, SMURF2, GALNT15, TRIO, CKAP5, GDAP2, SYNGR2, RSU1, METTL5, ANXA3, MGLL, EIF4E3, SERPINB8, ROGDI, FOXF1, TXNRD1, EPG5, BIRC2, PCDHGA5, AHSA1, ADAT1, WNT5B, ARHGAP23,
CYFIP2, STK38, TAGLN2, ULK4, STOML1, GREM1, MMP24, SYT16, PTPN14, GHITM, FAM107B, RARS2, TMEM65, NUTF2, ARPP19, RPS24, ANLN, UFM1, SNRPB2, ITGB3, LMAN2L, NEK7, BTBD10, H2AZ2, SPTLC2,
YPEL5, POLR2B, AKAP12, ETF1, GTF2H1, RNF141, GBA1, NDC80, SYDE2, ITGB8, COL3A1, IFNGR1, LRATD2, ZNF451, CYCS, MYL12A, SPTLC1, CAP1, YWHAE, BCAP29, CPEB2, VAMP7, CDA, SLC25A24, CLEC3B,
CCT2, EVA1A, S100A10, CDC16, KIF23, COL4A4, ANXA1, GJA1, CRPPA, TP53RK, PARVA, FBXL5, MICB, RPL19, ITPK1, DDX47, PDRG1, CSNK1A1, ATL3, TAX1BP3, ETS1, ULBP3, DR1, TNFRSF12A, RBM42,
NDUFA10, SEPTIN11, SLFN14, SC5D, PGM2L1, ZNF772, NUP155, ARID5B, PHC3, TMEM191B, CRK, KLHL7, CPLANE1, PRR5L, RAN, LNX1, KANSL2, RARS1, KAZALD1, ABCA8, CSTF2, PXDC1, TUBA1A, AHNAK2, GLS2,
CAPZA2, GPR63, MAX, CALM1, NPRL3, PPP2R5C, NEDD1, CD274, COPB1, GPN1, JTB, HTR1D, BOP1, PROCR, UGCG, ANAPC13, NTN4, EIF4H, INPP4B, KIF13A, DYNC2H1, ADAM9, NRBF2, TBC1D23, MAGEA3,
MCUB, RFK, SRFBP1, GLRX3, PTPRE, TWSG1, MACF1, TNNC1, MRAS, ARL6IP1, TGFBR1, TES, PLPP6, CALU, PHLDB2, SARS1, SLC9A9, KLF7, EXOSC3, TARS1, DCBLD2, VPS26A, LAP3, TAX1BP1, WDR1,
AK2, PLCXD3, ECD, BIRC5, SCGB1D1, STK17B, MAP1B, CLPP, NUDT19, UBE2E1, CDK6, LARP6, TRMT61A, BIN2, PSMA7, ZNF460, COPG1, CD109, RAB11FIP5, SLC25A36, NIFK, CAPN2, ATP6V1E1, BIRC7, DENND4C,
NUP98, CKS2, FSTL3, CCL2, MINDY4, CD81, WDR47, ARSI, PLCB4, UTP20, DNTTIP2, PRICKLE1, VPS35, MFAP4, IARS1, VLDLR, TYW2, TMSB4X, PARP4, LACTB2, ATP6V1G1, IRAK1, GTF2A1, TMEM239, ZNF462,
MTMR2, CLTA, VBP1, PEA15, CPNE3, MAPRE1, ATP5MK, TBC1D19, TOMM70, C1orf198, RRS1, SMARCA2, PPP2R3A, JAK1, TMX1, EDN2, OLFML2A, STYX, EIF3C, DRAP1, RNF144B, RAI1, NMU, SGMS2, MAP2K1,
ANTXR1, SLC2A3, PNPO, SUPV3L1, RPGRIP1L, SMAD3, ATOSB, L3HYPDH, SSPN, PTGFR, SERTAD4, PRKAR1A, WIPI2, XPNPEP1, FERMT2, SGMS1, ROMO1, CALD1, RAVER2, SNX18, SDCBP, PRKCA, EGFL6, BRK1, RTF2,
RNF20, AMZ1, SUPT4H1, PPIL1, BTRC, COL8A1, P3H1, REEP3, VAMP3, ASAP2, RAB11FIP1, UGP2, WTAP, TNFRSF9, NSF, PIGY, GNAQ, TNFAIP8, SGPL1, CD63, KCNH8, ZBED11, FKBP4, DNAJA1, NOTCH3,
DYNC1I2, CLASP2, MYO5A, PDE12, PRELID1, SRSF8, PTHLH, DDX18, TOX4, ANXA5, IFI16, PPP1R3C, LRRC17, ATP8B4, TGM2, DSG2, TRAFD1, HAS3, KPNA6, PHF20L1, ADGRA2, NAP1L1, HIF1A, CEBPZOS, CHST15,
ABLIM1, IFT56, RCAN2, WTIP, RASGRP1, SEMA3C, MDGA1, RAB30, TMEM87B, DPY19L1, AKR1B10, DNAJC13, UBR2, NT5DC3, TAPT1, STC1, ISCA2, ANO6, AKT3, LFNG, DIO2, CD55, CCT4, IGF2BP3, TIMMDC1,
ERAP2, NRAS, KRT7, PGRMC2, STAMBPL1, NAV3, CLK4, TMEM167A, TSPYL4, LMCD1, MTREX, NTF3, SF3B5, ATP5F1B, ZNF559, CAV1, NUDCD3, PLOD2, DARS1, FYTTD1, TOGARAM1, COLEC12, PEX19, UTP14A, FMNL3,
CLDN11, TRIM44, ABRAXAS2, PVR, MYH9, CCNT1, SBDS, TCTN3, DDX60L, SLC10A3, IDH3A, CBR3, ADCK2, C12orf75, EIF4A2, SHOC2, PCYT1A, ATP13A3, UAP1, LGALS1, CDC27, NIP7, DEGS1, ACTC1, NOSIP,
GOSR2, CTHRC1, MTRR, IL20RA, DPH3, M6PR, AGPAT4, GPR176, MAML2, RBPJ, PPP2CB, HSPA8, OSBPL8, ITGA3, HYCC1, PHF19, NAPG, ANXA2, SLC30A4, THSD1, PEAR1, PODXL, ITPRIPL2, STX3, AP2B1,
RHPN2, MYO9A, RPL31, SLC16A1, MYC, NIBAN1, CORO1C, ACTN1, ZNF343, CHST7, SLFN12, IFNAR1, RHOC, GPRC5A, AP2M1, PPP6C, VIRMA, DNAJB4, PICALM, SACM1L, LYPD1, SH3RF2, GAP43, CREB3L4, CSAG3,
KCTD20, MITF, MAGED2, GFOD1, GNAI3, PIK3C3, IL15, COX5B, HDAC9, CFL2, PSME3IP1, CTSB, TRPA1, ARL2BP, FRMD5, ACTG2, PAFAH1B2, FOXN3, MMADHC, MYOF, B2M, NYAP2, VPS41, STAC, COL5A1,
RAB12, SAR1A, RBMS2, GPX8, AAGAB, WDR11, PPIP5K2, SEH1L, DAD1, P4HTM, GAS6, PRKAR2A, UBQLN1, HNRNPC, MAGEA6, ANXA8L1, STX17, GGCT, EVI5, CASK, LOX, TRUB1, CHCHD2, RNF4, WDR41,
BMP6, TPM4, SLC4A7, MXRA7, EVA1B, PPP3CA, AZIN1, PMEPA1, ZEB1, RIPOR2, CPE, SERINC3

Down-regulated or lower (1337):
A1CF, AACS, AARS2, ABAT, ABCA1, ABCA2, ABCB6, ABCC1, ABCC2, ABCC6, ABCD1, ABHD3, ABI2, ACAA1, ACACA, ACACB, ACAD9, ACADVL, ACAP3, ACIN1, ACLY, ACO2, ACOD1, ACOT12, ACP2,
ACSF2, ACSL3, ACSL4, ACSS3, ACTG1, ACVR2B, ACY1, ADAM23, ADAMTS9, ADAMTSL4, ADCY6, ADGRD1, ADGRE5, ADGRG5, ADGRG6, ADGRL2, ADGRV1, ADNP2, ADRA2C, AFF1, AFF3, AFMID, AGFG2, AGMAT, AGPAT2,
AGRN, AGXT, AHCYL1, AHSG, AKAP13, AKIRIN2, AKR1C1, ALDH1A1, ALDH6A1, ALDH8A1, ALG12, AMBP, AMN, AMOT, ANGPTL3, ANGPTL8, ANK3, ANKRD52, ANXA9, AP1B1, AP1G2, AP1M2, AP3D1, APBA1, APLP2,
APOA1, APOA2, APOC1, APOC2, APOC3, APOE, APOH, APOM, APP, ARHGAP9, ARHGEF10L, ARHGEF17, ARHGEF2, ARHGEF26, ARID3A, ARID4B, ARSA, ARSL, ASGR2, ASPM, ASPNAT, ATAD2, ATF7IP, ATG16L2, ATN1,
ATP13A1, ATP1A4, ATP1B1, ATP2A2, ATP2B4, ATP7B, ATP9A, AURKB, B3GALT1, B4GALNT1, B4GALNT4, BACE1, BAG6, BAIAP2L1, BAZ2A, BCAM, BCL2L1, BCL3, BCL9, BCOR, BCR, BEND3, BHLHA15, BHMT2, BICC1,
BLMH, BLTP3B, BMP2, BPTF, BRAT1, BRDT, BRF1, BRI3BP, BRINP2, BRSK1, BSG, BTG2, BUB1B-PAK6, C11orf52, C1D, C1orf115, C1QTNF6, C1RL, C2CD2, C2CD4C, C2orf72, C3, C3orf22, C4A, C5,
C6orf52, C8A, C8B, CA9, CACNA1H, CADM4, CADPS, CALM3, CAMK2D, CAMSAP3, CAPN1, CARD10, CARD16, CBX2, CCDC117, CCDC141, CCDC150, CCDC68, CCDC92, CCL16, CCL20, CCN2, CCNF, CCNG1, CCR6,
CD207, CD24, CD276, CD302, CD320, CD46, CD7, CD99, CDAN1, CDC42EP1, CDC42EP2, CDC42EP4, CDH6, CDIP1, CDK5RAP2, CDT1, CEACAM1, CEBPA, CECR2, CELSR1, CENPE, CENPM, CEP83, CERS2, CFAP161,
CFAP57, CFH, CFI, CHAMP1, CHD4, CHDH, CHERP, CHKA, CHRD, CHST1, CHST12, CHST13, CHTOP, CKAP4, CKB, CKM, CLCN6, CLDN1, CLDN6, CLK3, CLPTM1, CLSTN1, CLSTN3, CLU, CMIP,
CMTM8, CNTNAP4, COASY, COBLL1, COCH, COL18A1, COL27A1, COL4A5, COL4A6, COL9A1, COL9A2, COMT, CP, CPB2, CPNE1, CPSF1, CPT2, CRAT, CRIP3, CRKL, CRLF1, CRTC3, CSF1, CSK, CSNK1D,
CSNK1E, CTDSPL, CTSD, CTSF, CTSH, CUL3, CUL9, CX3CL1, CXCL1, CXCL10, CXCL16, CXCL5, CXCL6, CXCL8, CYB5R3, CYP26B1, CYP2C18, CYP4F3, CYP4V2, CYP51A1, DAGLA, DAPK1, DBN1, DCAF7, DCHS2,
DDX11, DDX17, DECR2, DENND10, DENND4A, DENND4B, DEPDC1B, DGAT2, DGCR2, DGCR8, DHCR24, DHCR7, DHDDS, DHRS3, DHX37, DHX9, DIAPH1, DIP2B, DIPK1B, DKK1, DLAT, DLG5, DLGAP4, DLK1, DMKN,
DNAH1, DNAH11, DNAH14, DNAJC16, DNHD1, DNM2, DNMT1, DOCK4, DOCK8, DPP4, DRAM1, DRC1, DSPP, DTNA, DTX1, DTX4, DUSP4, DUSP5, DUSP6, DUSP9, DVL2, E2F2, EBF4, ECE1, ECEL1,
ECHDC2, EDEM3, EEF2, EFNA1, EGFL7, EGFR, EHMT2, EIF4G1, EIF4G3, ELFN1, ELOVL2, ELOVL6, EMC1, EMID1, EML4, EML6, ENOSF1, ENPP1, ENPP2, ENTREP3, EP300, EPHA2, EPHB4, EPOP, EPS8L3,
EPX, ERBB3, ERBB4, ERCC2, EREG, ERMP1, ERN1, ERO1B, ESPL1, ESPN, ESRP2, ETV1, ETV4, ETV5, EWSR1, EXOC3L4, EXTL3, F5, F7, FABP1, FADS2, FADS6, FAM110A, FAM151A, FAM169A,
FAM174B, FAM184A, FAM234A, FAM78A, FANCA, FANCI, FASN, FBF1, FBLN1, FBLN5, FBN3, FCGRT, FDFT1, FDPS, FES, FGA, FGB, FGF11, FGF19, FGFR2, FGFR3, FGFR4, FGG, FGL1, FHIP2B,
FIGNL2, FKBP5, FLNA, FLVCR1, FMOD, FN1, FOXA1, FOXA2, FOXA3, FOXN2, FOXO1, FOXP2, FOXP4, FOXRED2, FRAS1, FRAT1, FRY, FSCN1, FSIP2, FST, FTCD, FTL, FURIN, FUS, FXYD6-FXYD2,
FYB2, FZD4, FZD5, FZR1, GABRB1, GABRE, GALNS, GALNT1, GALT, GAS2, GAS2L3, GATA2, GATA3, GATA6, GBA2, GCH1, GCN1, GDF15, GGA1, GGA3, GGPS1, GGT1, GJB1, GK, GLCCI1,
GLDC, GLG1, GLUL, GLYCTK, GNAI1, GNAS, GNPDA1, GOLGA8B, GOT2, GPAM, GPC3, GPCPD1, GPER1, GPR143, GPRC5C, GPX3, GRB14, GRB2, GREB1, GREB1L, GRHL1, GRID1, GRID2, GRIK5, GRINA,
GRIPAP1, GRK2, GRK3, GSR, GSTA2, GSTA4, GTSE1, GULP1, GUSB, GYG2, H1-0, H1-1, H2AC11, H2AL3, H2BC1, H2BC21, H2BC26, H2BC4, H3C13, HAAO, HABP2, HADH, HAL, HAVCR1, HCAR2,
HCAR3, HCFC1, HDAC6, HECTD1, HEG1, HERC2, HGD, HHEX, HIC2, HIP1, HIPK2, HJV, HMGA1, HMGB2, HMGCR, HMGCS1, HNF1A, HNRNPA1, HNRNPA3, HNRNPC, HNRNPD, HNRNPH1, HNRNPU, HOOK1, HOXC10,
HPGD, HPN, HPS4, HPX, HS2ST1, HS3ST3B1, HS6ST2, HSD17B4, HSF4, HSP90B1, HSPG2, HUWE1, HYOU1, ICA1L, ICAM1, ID1, ID2, ID3, ID4, IDH1, IDH2, IDI1, IGDCC3, IGF2, IGF2BP1,
IGSF1, IL17RB, IL1RAP, IL1RN, IL4R, ILF3, IMPA2, INPP1, INSIG1, INSR, INTS1, INTS3, INTS6, IPO4, IQGAP2, IRF2BP2, IRF2BPL, IRS1, ISX, ITGA2, ITGA5, ITGA6, ITGAV, ITGB5, ITIH2,
ITPKA, IVNS1ABP, JAG1, JAML, JUN, KANSL1, KCNJ8, KCNQ3, KCNT2, KCTD3, KDF1, KDM2A, KDM3B, KDM4B, KDM5B, KDM5C, KHDRBS1, KIAA1210, KIAA1671, KIF12, KIF18B, KIF21A, KIFC3, KIRREL2, KLB,
KLF3, KLHL17, KLHL41, KLHL5, KMT2B, KMT2D, KMT2E, KNG1, KRT19, KRTAP19-5, L1CAM, LAMA5, LARGE2, LARP1, LATS1, LDLR, LEPROT, LGALS8, LGALSL, LGI4, LGR5, LGSN, LIMD2, LIN28A, LIN7A,
LINGO1, LIPC, LMBR1, LMNB2, LMTK2, LOC102724428, LOC102724560, LOXL4, LPCAT3, LPGAT1, LRBA, LRFN4, LRG1, LRIG1, LRP1B, LRP3, LRP5, LRP6, LRP8, LRRC61, LRRC73, LSM8, LSR, LTBR, LYZ,
MAL2, MAMDC4, MAML3, MAN1A1, MAN2A2, MAN2B1, MAOB, MAP1S, MAP7D2, MAPK12, MARCKSL1, MASP1, MAST4, MAT1A, MATN3, MBD6, MBL2, MBNL3, MCM3, MCM5, MCM7, MDC1, MDH2, MDK, MDM4,
MDN1, MED12, MEIS2, MEP1A, MESD, MEX3A, MFSD6, MGAM, MGAM2, MGAT5, MGRN1, MGST2, MIA3, MID1IP1, MIDN, MINK1, MKI67, MMAB, MMD, MORC2, MOV10, MPC2, MPHOSPH9, MPST, MPZ,
MPZL1, MPZL2, MPZL3, MRPL42, MSH5, MSMO1, MTARC1, MTOR, MTSS1, MTSS2, MTTP, MTUS1, MUSK, MYCN, MYH10, MYO6, MYORG, MYRF, N4BP2, NAA60, NAGLU, NASP, NAT8, NAV2, NBPF10,
NBPF12, NBPF14, NBPF15, NCALD, NCCRP1, NCOA2, NDOR1, NECTIN2, NEMP2, NES, NFKB1, NFKBIA, NFRKB, NFYA, NHERF1, NHSL3, NID1, NID2, NINL, NIPSNAP1, NLGN2, NLRP4, NOCT, NOL6, NOP14,
NOTCH1, NOVA1, NPAS2, NPC1L1, NPIPB9, NPNT, NPPA, NQO1, NR1H3, NR1H4, NR2F1, NR2F2, NR5A2, NRCAM, NRP1, NSD2, NTS, NUAK2, NUP188, NUP210, NUP214, OAF, OBSL1, OCRL, ODR4,
OGDH, OLFML3, ONECUT1, ONECUT2, OR2AT4, ORAI1, ORM2, OTUD7B, OTULINL, P3H3, P4HB, PABPC4, PABPN1, PALM, PALM3, PALMD, PANK3, PAQR9, PARD6G, PARP1, PATZ1, PAXIP1, PBX2, PCBP1, PCDH17,
PCDH20, PCDHB13, PCDHB5, PCDHGA10, PCM1, PCNX3, PCOLCE2, PCSK6, PCSK9, PCYT2, PDE3A, PDE3B, PDE4D, PDE8A, PDE9A, PDGFRA, PDIA3, PDIA4, PDIA6, PDPR, PEBP1, PEG10, PELP1, PFKL, PGF,
PGGHG, PGLYRP2, PGPEP1, PHC2, PHEX, PHF12, PHF13, PHF21A, PHKA2, PHLDB1, PHLPP2, PI4KA, PIAS1, PIK3AP1, PIK3C2B, PILRB, PIM3, PISD, PKDCC, PKP4, PLA2G12B, PLAGL2, PLCB1, PLCG1, PLCXD1,
PLEKHG2, PLEKHG6, PLEKHH2, PLIN2, PLK1, PLK3, PLOD3, PLP2, PLPPR3, PLXNB1, PLXNC1, PLXND1, PNMA6A, PNPLA6, PODN, POGZ, POLA2, POLGARF, PON1, PON3, POTEF, POU2AF1, POU2AF3, POU2F1, PP2D1,
PPARG, PPIL2, PPM1L, PPP1R10, PPP1R3A, PPP6R2, PRAME, PRKCA, PRKCSH, PRLR, PRMT2IP, PROC, PROCA1, PROS1, PROX1, PRPF19, PRPF8, PRR14L, PRRC2A, PRRC2B, PRRG4, PRRT1B, PRUNE1, PSMA7, PSMF1,
PSRC1, PTBP1, PTCHD4, PTGDR2, PTGES2, PTPN23, PTPN3, PTPRF, PTPRM, PYDC5, QPRT, RAB37, RAB3C, RAB3D, RAB8B, RABL6, RAD54L, RALGAPA2, RANBP10, RAP1GAP, RAP2A, RAPGEF5, RARA, RASGRP2, RAVER1,
RBBP4, RBM10, RBM14-RBM4, RBM15B, RBM47, RBP4, RC3H1, RCE1, REEP4, REEP6, RERE, RGS2, RGS3, RHOU, RIPK4, RNASE12, RNF10, RNF123, RNF157, RNF213, RNF220, RNF26, ROBO1, RPAP1, RPS6KA2,
RPS6KA3, RRAGB, RRBP1, RREB1, RRP12, RTKN, RTN4R, RTN4RL1, RXRA, S1PR2, SAA4, SACK1G, SALL1, SALL2, SALL4, SAMD11, SAP130, SARDH, SARM1, SCAF4, SCAMP4, SCAMP5, SCARB1, SCARB2, SCFD1,
SCGN, SCN8A, SDC1, SDC4, SDHA, SEC16A, SEC24D, SELENOP, SEMA3F, SEMA4B, SEMA4G, SEMA6A, SEMA6B, SEMA7A, SEPHS2, SEPTIN3, SEPTIN6, SERINC2, SERINC5, SERPINA10, SERPINA4, SERPINA5, SERPINA6, SERPINA7, SERPINF1,
SERPINF2, SERPING1, SESTD1, SETD4, SETD5, SETDB1, SF1, SF3A1, SF3B4, SFI1, SFPQ, SFXN5, SGSM2, SH3D19, SH3PXD2A, SHANK2, SHC1, SHC2, SHMT2, SHROOM2, SHROOM3, SIK3, SIN3A, SIPA1L3, SIRAL2,
SKIC2, SLC12A4, SLC12A7, SLC13A5, SLC16A13, SLC16A7, SLC17A1, SLC17A8, SLC17A9, SLC18B1, SLC19A1, SLC19A2, SLC19A3, SLC20A2, SLC22A17, SLC22A23, SLC22A3, SLC22A31, SLC22A9, SLC24A1, SLC25A1, SLC25A11, SLC25A15, SLC29A2, SLC29A4,
SLC2A6, SLC30A10, SLC35E3, SLC36A1, SLC37A4, SLC38A10, SLC38A3, SLC39A10, SLC39A14, SLC40A1, SLC43A1, SLC43A3, SLC46A1, SLC4A11, SLC52A3, SLC5A9, SLC6A12, SLC6A4, SLC6A8, SLC75A1, SLC7A10, SLC7A2, SLC7A5, SLCO1B3, SMAD6,
SMARCA1, SMARCA4, SMARCB1, SMARCC1, SMARCD2, SMC4, SMG7, SMOC1, SMPD4, SMTN, SNRNP70, SNTB1, SNX10, SNX27, SNX5, SOAT2, SOBP, SORBS1, SOS1, SOX13, SOX21, SOX6, SOX9, SP4, SP8,
SPATA31E1, SPG11, SPINK1, SPMIP8, SPNS1, SPON2, SPRED2, SPRY1, SPRY4, SPSB4, SPTLC3, SQLE, SREBF1, SREBF2, SRPRA, SRRT, SSH3, SSR2, SSTR1, SSTR2, ST14, ST3GAL2, ST6GAL1, ST8SIA3, STAT6,
STK26, STK35, STOM, SUFU, SUGP2, SULT1C4, SUMF2, SURF4, SUV39H1, SV2A, SYCP2, SYNGAP1, SYNJ2, SYP, SYTL5, SZT2, TAB3, TADA1, TAF6, TAFA4, TBC1D10B, TBC1D16, TBC1D7, TBC1D8, TBCEL-TECTA,
TBL1X, TBX2, TC2N, TCAF1, TCAIM, TCF20, TCIRG1, TEAD2, TELO2, TENM4, TEX15, TEX19, TFPI, TFR2, TGFBR2, TGIF2, THBS4, THRB, THSD4, THSD7A, TICRR, TINAGL1, TJP2, TKFC, TKT,
TLE1, TLE5, TM4SF4, TM4SF5, TM7SF2, TMBIM1, TMC6, TMCC1, TMEM135, TMEM141, TMEM151B, TMEM161A, TMEM169, TMEM175, TMEM176A, TMEM176B, TMEM184A, TMEM185B, TMEM214, TMEM37, TMEM59L, TMEM88, TMEM94, TMEM97, TMPRSS13,
TMPRSS6, TMT1A, TNFAIP1, TNFAIP2, TNS1, TNS2, TOB1, TOB2, TOP3B, TOR1AIP2, TOR4A, TOX3, TP53, TP53BP2, TP53INP1, TPR, TRABD2B, TRAF4, TRAPPC12, TRAPPC9, TRIB3, TRIM11, TRIM14, TRIM24, TRIM28,
TRIM31, TRIM71, TRNP1, TRPC4, TRPM3, TRRAP, TSC2, TSHZ2, TSTD1, TTC28, TTC38, TTC6, TTF2, TTLL4, TTR, TTYH3, TUBB3, TUBG1, TUBGCP6, TYRO3, UBALD2, UBE2O, UBE4B, UBL4A, UBR4,
UGDH, UGT2B4, ULK1, UNC13C, UPB1, UPF1, USF3, USH1C, USP22, UVSSA, VAC14, VANGL2, VARS1, VAV2, VAX2, VDAC2, VEGFA, VEZT, VIL1, VIM, VSNL1, VTN, VWA3A, VWA5B2, VWCE,
WASF1, WASF3, WASL, WBP11, WBP2, WDFY2, WDR26, WDR33, WDR59, WDR6, WDR62, WNK2, WNK4, WSB1, WWOX, XBP1, XYLB, XYLT2, YPEL4, ZBED4, ZBTB16, ZBTB37, ZBTB45, ZC3H12D, ZDHHC19,
ZFAND5, ZFHX3, ZFP14, ZFP36, ZFP36L2, ZGRF1, ZKSCAN1, ZMIZ1, ZMYM3, ZNF107, ZNF117, ZNF124, ZNF160, ZNF254, ZNF257, ZNF280B, ZNF281, ZNF335, ZNF391, ZNF429, ZNF444, ZNF445, ZNF516, ZNF629, ZNF660,
ZNF670, ZNF678, ZNF687, ZNF689, ZNF704, ZNF710, ZNF714, ZNF76, ZNF792, ZNF92, ZNRF1, ZNRF3
